# colchicine-4614

Organism: Homo sapiens
Source: Harmonizome dataset CMAP Signatures of Differentially Expressed Genes for Small Molecules
Set type: small molecule perturbation
Association: gene-small molecule associations by differential expression of gene following small molecule perturbation
Measurement: gene expression by microarray

Increased expression (100):
IL6, NKX3-2, POM121L9P, BMP1, MPP3, CXCL8, DDN, MIA2, TGFB2, ATP10B, TRD, PDGFB, PHLDB1, ZBTB40, COL3A1, WNT2B, IGHM, MMP28, TAAR5, EED, HOXC4, RUNX1, DIMT1, S1PR1, CD28,
TNFAIP3, THEMIS2, NAV3, TRPC7, JUN, AAK1, UGCG, LCAT, SND1-IT1, FOXN3, IL11, PTGS2, FUT6, CNPY4, DOC2A, TRIO, TSPY1, EMID1, PRELID3A, RETREG1, CACNA1G, SIDT2, SLC22A7, MGC12488, SAMD4A,
OR7E24, RABEP2, KRT34, NMUR1, JADE2, PRSS21, MUC6, FXYD2, STOM, FGF20, EMC3, DRP2, FLT4, ARTN, PRMT2, USF2, CARTPT, CCN1, LTBP4, RAG2, DUSP1, KLHL23, HIC2, TSSK2, AKAP12,
PCDHGA3, ASCL1, FERMT2, LY9, TUFT1, ABCC9, CALD1, ARHGAP26, PRMT2IP, VHL, CCL13, RFXAP, CALCRL, KCNJ5, ACSM3, KRT17, PDCD2, COL2A1, DBH, NOL4, AIRE, RIC3, SLC35F5, WNT7A, C1orf116

Decreased expression (100):
ABCA7 ABCG2 ABHD17B ADGRB2 AMT ANKFY1 APH1B ARHGEF26 BDH1 BFSP1 CCDC25 CCDC69 CDADC1 CDT1 CEP112 CHRNB1 CIRSR CISH CLUHP3 CNTLN CORO2A CRYBB2P1 CUL9 CYP39A1 DARS2
DNAJC28 DNM3 DRC9 EN2 ERAP2 ETNK2 FAAP24 FGF23 FOXRED2 FZD8 GLS2 GMPR GTF2I H1-0 H2AC11 H2AC17 H2BC10 HAS2 HMG20A HOXA5 HSD17B2 IFI6 KDM8 KLHL27 KLHL28
KLHL3 KRT20 LOC730101 MCMBP MED18 MFSD11 MOB3B MRPL44 MTERF4 MX1 NDP OR1G1 PCOLCE PHC1 PIGL PLCG2 PPP1R3D PRR7 PTGFR RIBC2 RRAGB SAMD9 SAYSD1 SEMA4D SLC20A2
SPINK1 SSBP3 STAG3L4 SULT1A2 TBC1D8B TBX19 TCTN2 TFAP4 THBS3 TRIM9 TUBA1A TUBA4A TUBB TUBB2A TUBB3 TUBG2 USP21 WDR25 YEATS4 YY2 ZNF227 ZNF230 ZNF276 ZNF606 ZNF747
